Gene list: LJP006 HA1E 24H-CHIR-99021-10
Species: Homo sapiens
Database: Enrichr library LINCS L1000 Chem Pert
Set type: genes differentially expressed after treatment with a drug or compound
Resource: https://clue.io/

Up-regulated or higher (94):
- MXRA5 (matrix remodeling associated 5)
- CLEC2B (C-type lectin domain family 2 member B)
- SOX9 (SRY-box transcription factor 9)
- PSD3 (pleckstrin and Sec7 domain containing 3)
- CHST15 (carbohydrate sulfotransferase 15)
- FOXO3 (forkhead box O3)
- HSD11B1 (hydroxysteroid 11-beta dehydrogenase 1)
- HES1 (hes family bHLH transcription factor 1)
- ANKRD36B (ankyrin repeat domain 36B)
- MMP2 (matrix metallopeptidase 2)
- PRKDC (protein kinase, DNA-activated, catalytic subunit)
- SPON1 (spondin 1)
- CTSK (cathepsin K)
- PPARD (peroxisome proliferator activated receptor delta)
- SELENOP (selenoprotein P)
- TSC22D3 (TSC22 domain family member 3)
- TDO2 (tryptophan 2,3-dioxygenase)
- CASP10 (caspase 10)
- TM9SF3 (transmembrane 9 superfamily member 3)
- PER3 (period circadian regulator 3)
- ITPR3 (inositol 1,4,5-trisphosphate receptor type 3)
- STX1A (syntaxin 1A)
- BMP4 (bone morphogenetic protein 4)
- CLU (clusterin)
- LINC00342 (long independently transcribed non-coding RNA 342)
- CA12 (carbonic anhydrase 12)
- H1-2 (H1.2 linker histone, cluster member)
- MUC16 (mucin 16, cell surface associated)
- ETV5 (ETS variant transcription factor 5)
- ZBTB20 (zinc finger and BTB domain containing 20)
- TNFSF10 (TNF superfamily member 10)
- TSC22D1 (TSC22 domain family member 1)
- CD40 (CD40 molecule)
- SEZ6L2 (seizure related 6 homolog like 2)
- PPFIBP1 (PPFIB scaffold protein 1)
- CUX2 (cut like homeobox 2)
- H2BC5 (H2B clustered histone 5)
- H2BC12 (H2B clustered histone 12)
- COMP (cartilage oligomeric matrix protein)
- H2BC12L (H2B clustered histone 12 like)
- C1QA (complement C1q A chain)
- CDC42EP4 (CDC42 effector protein 4)
- PCSK5 (proprotein convertase subtilisin/kexin type 5)
- ANKRD10 (ankyrin repeat domain 10)
- SOX4 (SRY-box transcription factor 4)
- SFRP4 (secreted frizzled related protein 4)
- EREG (epiregulin)
- CYP3A5 (cytochrome P450 family 3 subfamily A member 5)
- TRIB2 (tribbles pseudokinase 2)
- FUCA1 (alpha-L-fucosidase 1)
- LOC100505650
- PAX8 (paired box 8)
- MARCKSL1 (MARCKS like 1)
- SATB2 (SATB homeobox 2)
- COL11A1 (collagen type XI alpha 1 chain)
- SPTAN1 (spectrin alpha, non-erythrocytic 1)
- CA2 (carbonic anhydrase 2)
- CADM1 (cell adhesion molecule 1)
- FZD7 (frizzled class receptor 7)
- KIF3B (kinesin family member 3B)
- CHI3L1 (chitinase 3 like 1)
- MMP7 (matrix metallopeptidase 7)
- ISLR (immunoglobulin superfamily containing leucine rich repeat)
- GLUL (glutamate-ammonia ligase)
- NLRP2 (NLR family pyrin domain containing 2)
- DNAJC12 (DnaJ heat shock protein family (Hsp40) member C12)
- LYPD1 (LY6/PLAUR domain containing 1)
- ANGPTL2 (angiopoietin like 2)
- CPE (carboxypeptidase E)
- VGLL4 (vestigial like family member 4)
- ARL4C (ARF like GTPase 4C)
- IGFBP5 (insulin like growth factor binding protein 5)
- CXCR4 (C-X-C motif chemokine receptor 4)
- TCF7L2 (transcription factor 7 like 2)
- NELL2 (neural EGFL like 2)
- PTN (pleiotrophin)
- ABCC5 (ATP binding cassette subfamily C member 5)
- BHLHE41 (basic helix-loop-helix family member e41)
- PER2 (period circadian regulator 2)
- CCL2 (C-C motif chemokine ligand 2)
- SLC39A8 (solute carrier family 39 member 8)
- GPRC5C (G protein-coupled receptor class C group 5 member C)
- ID1 (inhibitor of DNA binding 1)
- CDH6 (cadherin 6)
- RAB20 (RAB20, member RAS oncogene family)
- IER3 (immediate early response 3)
- AKR1C3 (aldo-keto reductase family 1 member C3)
- DPYSL3 (dihydropyrimidinase like 3)
- MEF2C (myocyte enhancer factor 2C)
- H2AC6 (H2A clustered histone 6)
- DPP4 (dipeptidyl peptidase 4)
- PTPRN2 (protein tyrosine phosphatase receptor type N2)
- CFI (complement factor I)
- CCL4 (C-C motif chemokine ligand 4)

Down-regulated or lower (77):
- ACBD3 (acyl-CoA binding domain containing 3)
- ACSL3 (acyl-CoA synthetase long chain family member 3)
- ALCAM (activated leukocyte cell adhesion molecule)
- AMIGO2 (adhesion molecule with Ig like domain 2)
- APOD (apolipoprotein D)
- AQP3 (aquaporin 3 (Gill blood group))
- ATP5F1E (ATP synthase F1 subunit epsilon)
- CALU (calumenin)
- CAP2 (cyclase associated actin cytoskeleton regulatory protein 2)
- CAV1 (caveolin 1)
- CDC42EP3 (CDC42 effector protein 3)
- CFLAR (CASP8 and FADD like apoptosis regulator)
- CHORDC1 (cysteine and histidine rich domain containing 1)
- CITED2 (Cbp/p300 interacting transactivator with ED-rich tail 2)
- COL9A3 (collagen type IX alpha 3 chain)
- CREB1 (cAMP responsive element binding protein 1)
- CYB5A (cytochrome b5 type A)
- DHCR7 (7-dehydrocholesterol reductase)
- DKK1 (dickkopf Wnt signaling pathway inhibitor 1)
- DLC1 (DLC1 Rho GTPase activating protein)
- EDN1 (endothelin 1)
- EFEMP1 (EGF-like fibulin extracellular matrix protein 1)
- EGF (epidermal growth factor)
- FADS1 (fatty acid desaturase 1)
- FDFT1 (farnesyl-diphosphate farnesyltransferase 1)
- FERMT2 (FERM domain containing kindlin 2)
- FKBP11 (FKBP prolyl isomerase 11)
- GATA2 (GATA binding protein 2)
- GREM1 (gremlin 1, DAN family BMP antagonist)
- GSTM3 (glutathione S-transferase mu 3)
- GSTP1 (glutathione S-transferase pi 1)
- HMGCR (3-hydroxy-3-methylglutaryl-CoA reductase)
- HMGCS1 (3-hydroxy-3-methylglutaryl-CoA synthase 1)
- HPGD (15-hydroxyprostaglandin dehydrogenase)
- HSPA8 (heat shock protein family A (Hsp70) member 8)
- IARS1 (isoleucyl-tRNA synthetase 1)
- IDI1 (isopentenyl-diphosphate delta isomerase 1)
- IFI6 (interferon alpha inducible protein 6)
- IGF1R (insulin like growth factor 1 receptor)
- IGFBP3 (insulin like growth factor binding protein 3)
- IL7R (interleukin 7 receptor)
- INSIG1 (insulin induced gene 1)
- ITGAE (integrin subunit alpha E)
- JCHAIN (joining chain of multimeric IgA and IgM)
- KRT7 (keratin 7)
- LOX (lysyl oxidase)
- LSS (lanosterol synthase)
- MAGEA3 (MAGE family member A3)
- MAGEA6 (MAGE family member A6)
- MAPK13 (mitogen-activated protein kinase 13)
- MCAM (melanoma cell adhesion molecule)
- ME1 (malic enzyme 1)
- MOK (MOK protein kinase)
- MSMO1 (methylsterol monooxygenase 1)
- MYBL1 (MYB proto-oncogene like 1)
- NEK7 (NIMA related kinase 7)
- OAT (ornithine aminotransferase)
- PEG10 (paternally expressed 10)
- PEG3 (paternally expressed 3)
- PFN2 (profilin 2)
- PLCB4 (phospholipase C beta 4)
- S100A11 (S100 calcium binding protein A11)
- SERPINB2 (serpin family B member 2)
- SERPINE1 (serpin family E member 1)
- SLC7A5 (solute carrier family 7 member 5)
- SMURF2 (SMAD specific E3 ubiquitin protein ligase 2)
- SPINK1 (serine peptidase inhibitor Kazal type 1)
- SQLE (squalene epoxidase)
- TFAP2A (transcription factor AP-2 alpha)
- THBS1 (thrombospondin 1)
- TPM1 (tropomyosin 1)
- TPM2 (tropomyosin 2)
- TUBB2A (tubulin beta 2A class IIa)
- TYRP1 (tyrosinase related protein 1)
- UCHL1 (ubiquitin C-terminal hydrolase L1)
- VDAC1 (voltage dependent anion channel 1)
- VEGFC (vascular endothelial growth factor C)
